Organism: Homo sapiens
Source: Harmonizome dataset LINCS L1000 CMAP CRISPR Knockout Consensus Signatures
Set type: gene perturbation
Association: gene-gene associations by differential expression of gene A following perturbation of gene B
Measurement: gene expression by L1000 assay

Increased expression (249):
SSBP2, RRAGA, GNAS, SLC6A8, SERPINE2, MX1, IFI44, NIBAN1, ZFP36L1, IFIT1, WT1, ISG15, RPS4Y1, IFI27, ARID4A, HS2ST1, IFI44L, FLRT3, PLIN2, IFI6, PDGFC, C7, CDC42EP3, PHLDA1, PCP4,
SLC24A3, MAGEA3, NID1, ALDH1A3, HBB, CDC20, HERC5, ATP1A1, KANK2, RIGI, LEF1, ITPRID2, REG3A, CD40, CYP4B1, GLOD4, CADPS2, SRPX, SELENBP1, PBX1, ALCAM, CD36, RAD23B, LSM5, AQP1,
G0S2, IGSF3, EIF1AY, DEFA5, IGFBP5, NFIB, MS4A1, MARCKSL1, PRKCA, CHKB, TYRP1, PPP3CA, SRC, LCP1, SPON2, IGFBP2, MT1E, MT2A, GSTM3, SLCO1B3, LAMP3, IFI16, GATA6, CFI, RHOBTB3,
EPHB2, KDM5D, MAFB, ADGRG6, RPS6KA2, OLFM4, IFITM1, BCHE, NCF2, MT1HL1, PLA1A, MX2, PRAME, MEIS1, GEM, CRISPLD2, NSG1, TUBB2B, OAS2, PCDH9, PCCA, MAGEA12, BST2, NOTCH2, VCL,
PLXNB2, MT1H, ARHGAP6, SSX2IP, CRISP3, OAS1, ZBTB16, JARID2, ALOX5, ALDH1A2, LGALS3BP, ATP6V1D, PDZRN3, MT1X, PAK1, MT1G, STK10, RERE, OAS3, NBPF10, AQP3, CPVL, ARHGEF40, CD99, RSAD2,
CCNF, DNMT3A, RNF167, SORD, WLS, DCBLD2, AP2B1, CCDC47, GATM, NACC2, STUB1, MKNK2, TMEM158, RRAGD, MFAP4, DIP2C, REG1A, GBP1, QPCT, LAMC1, CHD9, NFATC3, RNF144A, TGFBR3, ATXN1,
IFT74, PMEL, PDIA3, LMNB1, RPN2, FOXN3, CADM1, TMX4, ROBO1, LAMB1, SP110, PRKAR1A, PRKCB, KRT1, ALDOB, IL13RA2, IRS1, CNN3, SMARCA2, PACSIN2, SMARCA1, MSN, GSTA4, ZFPM2, HERC6,
IFIT5, IRF7, GANAB, SRSF1, ARG2, SFRP1, NR2F1, MAP4K4, COL4A6, NINL, GARS1, HOMER1, GAPDH, RNF187, RIOX2, CCL14, ENPEP, CAV1, CHRDL1, AKR7A2, CNTN1, GAS1, APOD, SPOP, KCNJ16,
TSPYL4, ANXA6, WWC3, CXCR4, ATIC, MPDZ, SYNGR3, WDR26, TCF21, AHCYL1, EGR2, GALC, RARRES2, PSMD4, LMO3, ANKS1B, GNG5, SLC7A8, TFPI2, UGT2B17, PRDX6, ALDH7A1, DDX60, ANKS1A, MYBL1,
PPP1R10, GPM6B, MAVS, TAF15, CXCL14, DPYD, ECM1, NADK, CXCL6, CDC7, DEFA6, TRIM44, IDE, PLAA, MEIS2, AOX1, LAMP1, MAGEA11, HLA-DRA, PROS1, NELL1, CYP39A1, KYAT3, TBC1D1

Decreased expression (250):
AKAP8, FIS1, SCGB2A1, PUF60, SLPI, COG7, WDR7, LTF, PERP, NNMT, SLC26A2, KRT14, KRT7, MYOF, PDE4DIP, SLC1A3, MYBPC1, PTK2, HTRA1, AKR1C3, SOD2, APOC1, SFRP4, MUC5B, ACAN,
PYCARD, COX7A1, SIGLEC15, NDFIP1, RGCC, CPM, TIMM22, ALDH1A1, KRT17, TSPO, CTSD, SHTN1, CRIP1, CYBA, PRTN3, INHBA, SORBS2, MFAP5, GAS6, SNAP25, EMP1, KDELR3, ENPP2, HLA-DQA1, FABP7,
AK1, MBL2, GPX1, CP, ABLIM1, ABHD11, RGS10, ASCL1, KRT23, LGR5, CLEC3B, GADD45A, MPC2, BHLHE41, CLDN4, MAFF, TPM4, AZGP1, SCD, EVI2A, SCRG1, HMGCS2, LXN, LITAF, COMP,
FBN2, DAB2, TM4SF1, CKS2, DEPTOR, POLR2J2, ITGBL1, TGM2, PLPP3, DEPP1, TXNL1, COXFA4L2, AKR1B1, TNNI2, CD177, PTK2B, GPX4, COPE, STMN2, KHDRBS3, SLC38A6, CYC1, NRCAM, ZDHHC6, GTF2A2,
NPIPB3, TCF4, IPO13, TTN, UCHL1, IKZF1, SLAMF7, DSP, JUNB, CEMIP, EEF1D, FKBP11, VAV3, CGA, NR1H2, TNNT1, TRAPPC6A, MFNG, REXO2, NPEPL1, OSBPL3, LIMCH1, AK5, LRBA, C3,
HPGDS, SULF1, AKR1C2, PBK, DEF8, SELENOT, DLX5, TSPAN6, IER3IP1, PTN, TPPP3, RBM3, CDK7, SPINT2, RCAN2, PTP4A3, ASRGL1, H1-2, ZNF394, POLR2J, PTPRE, TNFSF10, RASSF1, ZNHIT1, SYT1,
ABCG1, NCK1, NDUFB7, ADAMDEC1, STX10, PTPRN2, GLA, TRIM16, TRAPPC2L, CLDN8, IL1R2, HSPB1, GALNT1, PIEZO2, LYN, SLN, TREM2, E2F2, CDH1, PMP2, TMEM165, AKIRIN1, KLK5, TMEM267, RTN1,
AKAP9, CRYM, TMEM14A, SLC17A5, CCDC86, CPSF4, MUC16, MCM2, FTH1, TARP, CHST2, AHI1, DIPK1A, MYDGF, MAP7, PLA2G2A, NID2, SLC14A1, NEFM, PAM16, ESR1, NMRK1, SAR1B, MAGT1, TLE5,
TGFA, RABAC1, CHI3L1, SPRED2, EYA2, ING3, FSD1, TRIM29, F3, ABHD14A, VPS4B, KLF5, PER2, EGFL7, CUTC, BPGM, YIPF5, ADAP1, NANS, TMPRSS4, SERPINB1, VAMP8, PSMC2, PCNA, TM9SF3,
LPAR1, IL27RA, DDX39A, CNTNAP2, GRIA2, OLFML2B, ATP5MF, AGAP1, CRLF1, MSMB, NDRG1, PLPP2, NKG7, SLC17A4, MEG3, HIP1, IL32, GOLPH3, SAT1, LILRB4, MED22, NAT1, GFAP, STK39, TEX10

Gene list: KCNV2
potassium channel, voltage gated modifier subfamily V, member 2. Voltage-gated potassium (Kv) channels represent the most complex class of voltage-gated ion channels from both functional and structural standpoints. Their diverse functions include regulating neurotransmitter release, heart rate, insulin secretion, neuronal excitability, epithelial electrolyte transport, smooth muscle contraction, and cell volume. This gene encodes a member of the potassium voltage-gated channel subfamily V. This member is identified as a 'silent subunit', and it does not form homomultimers, but forms heteromultimers with several other subfamily members. Through obligatory heteromerization, it exerts a function-altering effect on other potassium channel subunits. This protein is strongly expressed in pancreas and has a weaker expression in several other tissues. [provided by RefSeq, Jul 2008] (NCBI Entrez Gene Database, 169522)
Link: https://ncbi.nlm.nih.gov/gene/169522
